CRCGN011_HEPG2_24H:D21
Homo sapiens, Harmonizome dataset Carcinogenome Chemical Perturbation Carcinogenicity Signatures

trans-cinnamaldehyde 10.1 um perturbation at 24 h in HEPG2 (Carcinogenome)

Set type: small molecule perturbation
Association: gene-small molecule perturbation associations by differential expression of gene following small molecule perturbation
Measurement: gene expression by L1000 assay

Increased expression (49):
- CHMP6 (charged multivesicular body protein 6)
- AMDHD2 (amidohydrolase domain containing 2)
- SUV39H1 (SUV39H1 histone lysine methyltransferase)
- RPL39L (ribosomal protein L39 like)
- CIAO3 (cytosolic iron-sulfur assembly component 3)
- KDM5A (lysine demethylase 5A)
- STK10 (serine/threonine kinase 10)
- SNAP25 (synaptosome associated protein 25)
- ABHD6 (abhydrolase domain containing 6, acylglycerol lipase)
- CCL2 (C-C motif chemokine ligand 2)
- COL11A1 (collagen type XI alpha 1 chain)
- NUDT9 (nudix hydrolase 9)
- CHN1 (chimerin 1)
- FZD7 (frizzled class receptor 7)
- JADE2 (jade family PHD finger 2)
- GATA3 (GATA binding protein 3)
- GNAI1 (G protein subunit alpha i1)
- NMU (neuromedin U)
- NOL3 (nucleolar protein 3)
- PECR (peroxisomal trans-2-enoyl-CoA reductase)
- CYCS (cytochrome c, somatic)
- PRR15L (proline rich 15 like)
- GNA12 (G protein subunit alpha 12)
- FSHB (follicle stimulating hormone subunit beta)
- MXRA8 (matrix remodeling associated 8)
- NFATC4 (nuclear factor of activated T cells 4)
- SRC (SRC proto-oncogene, non-receptor tyrosine kinase)
- NENF (neudesin neurotrophic factor)
- OLFML3 (olfactomedin like 3)
- INKA2 (inka box actin regulator 2)
- DRD4 (dopamine receptor D4)
- CSHL1 (chorionic somatomammotropin hormone like 1)
- RPS26 (ribosomal protein S26)
- GRAMD1B (GRAM domain containing 1B)
- DNMT3L (DNA methyltransferase 3 like)
- KHDC4 (KH domain containing 4, pre-mRNA splicing factor)
- POLR3F (RNA polymerase III subunit F)
- LMOD1 (leiomodin 1)
- TXLNA (taxilin alpha)
- ATP5F1C (ATP synthase F1 subunit gamma)
- DCUN1D4 (defective in cullin neddylation 1 domain containing 4)
- POMC (proopiomelanocortin)
- NBEAL2 (neurobeachin like 2)
- ZNF268 (zinc finger protein 268)
- ZBTB35 (zinc finger and BTB domain containing 35)
- MEGF6 (multiple EGF like domains 6)
- REV3L (REV3 like, DNA directed polymerase zeta catalytic subunit)
- LHB (luteinizing hormone subunit beta)
- DAO (D-amino acid oxidase)

Decreased expression (22):
- ST6GALNAC2 (ST6 N-acetylgalactosaminide alpha-2,6-sialyltransferase 2)
- CCNB2 (cyclin B2)
- GDF15 (growth differentiation factor 15)
- CASP7 (caspase 7)
- TRIB3 (tribbles pseudokinase 3)
- CNDP2 (carnosine dipeptidase 2)
- CCDC86 (coiled-coil domain containing 86)
- GOLT1B (golgi transport 1B)
- HSD17B11 (hydroxysteroid 17-beta dehydrogenase 11)
- IARS2 (isoleucyl-tRNA synthetase 2, mitochondrial)
- TSEN2 (tRNA splicing endonuclease subunit 2)
- MAP7 (microtubule associated protein 7)
- HMG20B (high mobility group 20B)
- DNAJC15 (DnaJ heat shock protein family (Hsp40) member C15)
- ARID5B (AT-rich interaction domain 5B)
- OXA1L (OXA1L mitochondrial inner membrane insertase)
- DUSP11 (dual specificity phosphatase 11)
- EXT1 (exostosin glycosyltransferase 1)
- NGRN (neugrin, neurite outgrowth associated)
- MAP4K4 (mitogen-activated protein kinase kinase kinase kinase 4)
- GPRC5C (G protein-coupled receptor class C group 5 member C)
- P2RX5 (purinergic receptor P2X 5)
